Organism: Homo sapiens
Source: Enrichr library Sciplex Drug Perturbation Signatures 2025
Set type: genes differentially expressed after treatment with a drug or compound
Resource: https://jaspar.elixir.no/

Up-regulated or higher (498):
CDK6 LARP1B PCDH9 ARHGAP24 MBNL1 CCNL1 WAC DNAAF9 RAB31 SETDB1 EXOC6 MAP3K20 TYW1B DMTF1 SMG6 KIAA1328 BLM MPPE1 VPS53 SNX9 ZUP1 FAM222B ETNK1 SERGEF PLEC
BCR KAT2B STAT5B THRB WDFY3 RBM41 TXNDC16 HBZ ZFAND6 CRPPA TUBB6 SPTA1 TUSC3 DECR1 LIMS1 CORO1C RAD18 ACYP2 RHCE DNAJC6 MYO1D RREB1 ADD2 ORAI2 SNRPD2
STMP1 TEAD1 PARPBP LEF1 STRIP2 KSR1 THEM4 SRPK1 BPTF DENND1A PARVB FAF1 SLC38A6 CMC1 PHTF2 PPARA DHDDS UBE2D3 RPLP1 PPP2R2D EEIG2 DGLUCY ARHGAP11B TNRC18 SYNRG
SIL1 LRCH3 ADD1 TMEM131L H2BC11 BTBD9 ATP11A NSMAF AGPAT3 EGLN1 ZMYM2 GOLGA4 ACVR1 STYXL1 SLC25A13 PCMT1 GALNT2 BMPR2 PRKAR2B OSBPL9 PI4KA NSD2 TRPM7 ATP6V0D1 LRRFIP1
CTDSPL2 SGO1 ABCB10 NOL11 TOX4 SLC22A23 BLVRB KLHL20 LONP2 RUNX1 TMEM63B WEE1 GDPD1 ANO10 RNF130 KMT2E SEC22C RTCB SLC25A37 SPTLC2 NBEAL1 PCNT DYRK1A DOCK9 KIF22
CASS4 PIGU MAX NCOA1 TMEM164 CNOT4 CEP128 CUL5 SRSF4 ZNF789 AFTPH ETFA CBX3 ERBIN KIF15 ELOVL6 GLG1 SASH1 RBM39 RSU1 TMED10 PRR11 MOB1B GALNT10 NUP62
RNF24 SLC25A43 MLXIPL SOX6 WRN UBE2H ZBTB20 CDC42SE2 GALK2 THOC1 CPQ MEF2A TXN2 KDM4C LIMD1 PDE8A MTOR CLEC16A PRKCB ZNF100 JARID2 ATP6V1D ZNF652 GRM8 HSF1
ABCC4 PPP6R3 ELF2 FAM117A RAPGEF2 RBM33 SMIM14 NEBL RPL31 RABGAP1L PRDM2 H2AC6 CREB5 ORC5 GAB3 FAM184A CD46 UGCG NUMB NBAS TNRC6C MGST3 LZIC KLHL22 FUBP3
TPCN1 ECE1 RBFOX2 PRKX HS2ST1 GMDS UBE3C STON2 FYN SERPINA2 MACROD1 EPC2 NPEPPS MAP2K5 ZMYM4 STAM STX8 FHIT ENSA SLC25A12 PSMC3 XPO1 P4HA1 GALNT15 TMEM131
UBE2V2 CCDC14 PRIM2 PMEPA1 OGA SLC6A4 ESCO1 RHD TANGO2 SPIDR PRKRIP1 ENOSF1 LTBP1 MAST4 GSPT1 SPPL2B MYCBP2 THRAP3 PRKCA CELF1 CSTPP1 HBG1 PALS1 CCS ZNFX1
SEC31A SNX4 HBE1 KDM6A HBA2 RAB6A SRBD1 NUP214 GCNT2 ELAVL1 NFIA FBXO28 ABHD5 MICAL2 ASAP1 WDR70 INVS UBR2 SORBS1 RHAG UBQLN1 MDK SEPTIN6 AGO2 TOP2A
RSF1 TXNDC12 STK24 RSRP1 DYM DMD ATP7B CDH12 SERPINE1 CENPF ATM NEDD4L EYS ABL1 JAK2 CCNT2 MYO3B CD44 NDFIP1 TSG101 UBN2 EXOC4 ZMYM1 GABRG3 SIMC1
HMGCS1 RRP1B MTHFR ZBTB38 NCOA4 SRGAP2C HMMR RPS6KC1 WDR73 CR1L RIPOR3 UBE2K CRTAC1 PTK2B SCARB1 TARBP1 TCF7L2 ST8SIA6 PIK3CB XPC UBAP1 ZNF429 SLC38A2 DSTYK DNAJC16
SLC30A10 ABHD18 WDR26 XRN1 RTF1 CSMD1 CDC42BPA NLK PIEZO1 TARS2 HMBOX1 PHLPP1 ZNF451 DMTN WDR59 ATXN7L1 CHPT1 HBA1 SLC35D4 NRDE2 ITFG1 MYH10 LRRC41 RBSN TUT4
NOSTRIN PEX14 VEPH1 ZBTB4 PFKFB4 H4C8 PARD3B ZMIZ1 REEP5 GPCPD1 MYO16 PRMT7 SCAF4 PPP1R12B PARD3 ZNF431 IQGAP2 CUX1 TAMM41 GYPE KANSL1 KLHL18 ABCC1 CCM2 FLNB
RAP1B DAAM1 CPEB1 TSPAN5 TASP1 AMMECR1 NEK7 TMEM168 NUSAP1 IMMP2L KIF2C ERC1 DCAF7 FLVCR1 MTCL2 TNIK AGAP3 R3HDM2 CHD1 WIPF3 BUB1 DNAJC9 KAT6A SDHC YEATS2
TBC1D14 SH3GL3 USP40 MITF MAP4K5 DCAKD TMEM135 EPS15 SLC2A13 PPP2R5C GPHN EIF2B3 RELN CHST11 GSE1 SMCHD1 EPB41 ZCCHC7 AFF1 MACO1 PCSK6 PPFIA1 SAMD4A FBXL13 PTH2R
MANBA NPRL3 LGR4 ASH1L ZNF680 USP45 HBS1L OSBPL3 NUP93 CBR4 ZFPM2 GPATCH8 ZMYND8 TOP1 PIP4K2A USP14 FBXL20 ARID1B TNRC6A ROBO2 ELP4 NLRP1 HDAC8 RNF138 ITPR1
VWDE TCF12 MARCHF6 SNX8 UBC EIF2AK4 SLC25A21 RALA SGMS1 KDM2B NGLY1 IST1 CORO2A WNT5B LTBP4 ANP32A CENPP ZC3HAV1 FLOT2 BTBD7 COMMD1 ARHGEF12 KEL SACK1D ATF7IP2
ADAM10 INTS6L MRPS11 CCDC91 IL6ST ARFGEF1 KLHDC4 CTSB POGZ TENM1 CCDC32 CDK8 SLCO2B1 PTPN12 ZDHHC14 FAM13A ATP5MF PDZD8 SMAD3 DPP8 ZNF609 BABAM2 DCUN1D4

Down-regulated or lower (499):
AAK1, ACIN1, ACTG1, ACTN4, ADGRB3, ADIPOR2, AFG2A, AGPS, AHNAK, AIG1, AKAP11, AKAP8L, AKAP9, ANGPT1, ANK3, ANKRD11, ANKRD17, ANTXR2, AP2B1, APRT, ARF1, ARFGEF2, ARHGAP12, ARHGAP21, ARHGEF2,
ARID3A, ARID4B, ASPH, ASPM, ATAD2, ATP1A4, ATP2A3, ATP5F1B, ATP6V0A2, ATP6V1E1, BAZ1A, BCAS3, BCOR, BFAR, BLTP1, BMP2K, BRAF, BRD2, BRD4, BRIX1, CALR, CALU, CAMKMT, CANX, CAP1,
CARD11, CARS1, CASP2, CBFA2T3, CBX5, CCDC18, CCND3, CCNI, CCNY, CCT4, CCT8, CD2AP, CDC42, CDCP1, CENPE, CEP152, CEP192, CERS6, CFH, CFLAR, CHD4, CHSY1, CLIC1, CLSPN, CLTC,
CMBL, CMIP, CNST, CNTNAP2, COPA, CORO1B, COX8A, CRADD, CRK, CRKL, CSDE1, CSNK1G2, CTNNA1, CTSC, CUL2, CXXC5, DARS1, DDX10, DDX39B, DDX46, DDX56, DEK, DGCR8, DHX15, DIAPH1,
DNAJA1, DNAJB6, DNAJC10, DNAJC11, DNAJC2, DNAJC5, DNM2, DSCAM, DST, DTNBP1, E2F3, ECPAS, EEF1D, EEF2, EFTUD2, EIF2S3, EIF3A, EIF3B, EIF3E, EIF3I, EIF4G1, EIF4G3, EIF5B, EIPR1, ELOF1,
ELOVL5, EML2, ENO1, ENPP3, EPB41L2, EPHB6, EPRS1, ERI1, ESRRB, ESYT1, ETF1, ETV6, EXOSC10, EYA3, F2RL3, FAM120A, FARS2, FBXO34, FGF13, FLNA, FLT1, FNDC3A, FNDC3B, FOXJ3, FOXK2,
FOXP1, FTL, FXR1, FYB1, GAB2, GABPB1, GAPDH, GART, GATAD2A, GATD1, GFOD1, GFPT1, GIGYF2, GLUL, GNAQ, GNGT1, GNPTAB, GOLGB1, GPATCH4, GPC5, GRB2, GSR, GTF2I, GUSB, H3-3B,
HADHB, HBG2, HCFC1, HDLBP, HIC2, HIPK3, HM13, HMGA1, HNRNPA1, HNRNPA2B1, HNRNPC, HNRNPF, HNRNPU, HOOK2, HSP90AA1, HSP90AB1, HSP90B1, HSPA5, HYCC2, IDI1, IGF2BP2, IKBIP, ILF3, INTS9, IPO9,
IQGAP1, JMJD1C, KARS1, KHDRBS1, KHSRP, KIF13A, KIF4A, KLF6, KMT2C, KNTC1, KPNA2, KPNB1, KRT18, KRT8, KTN1, LAMP2, LAPTM4B, LARP1, LARP4B, LDLR, LIMK1, LIN28B, LNPEP, LOC112694756, LRP10,
LRPAP1, LSM14A, LTN1, LUC7L3, MACF1, MAML1, MAN1A2, MAN2A1, MAP4, MAP4K4, MBOAT7, MCM4, MED13L, MED27, MEF2C, MELK, METTL15, MIA3, MKI67, MKLN1, MLEC, MLLT10, MON2, MRPS18B, MSH3,
MSN, MTDH, MTFR1, MUSK, MYL12A, NAA15, NAP1L1, NARS1, NASP, NAV1, NCOA3, NDUFS4, NFATC3, NFE2L1, NFE2L2, NIBAN1, NKTR, NMU, NOP2, NPAT, NPM1, NRDC, NSD1, NUP160, NUP205,
NUP210, ODF2, P2RX1, P4HB, PAICS, PANK3, PAPOLA, PARK7, PCLAF, PCMTD1, PDIA3, PDIA4, PGPEP1, PHACTR2, PHIP, PIK3C2A, PJA2, PKM, PLCL1, POLA1, POLR3E, POTEF, PPA1, PPIB, PPP1CA,
PPP1R9B, PPP6R2, PPT1, PRKAR2A, PRKDC, PROC, PRPF40A, PRPF8, PRR14L, PRRC2A, PRRC2C, PSMC2, PSMD1, PSMD2, PSME4, PTBP1, PTBP2, PTGES2, PTMA, PTP4A2, PTPN11, PTPN7, PTPRC, PTPRJ, PUM1,
QKI, QPCTL, R3HDM1, RAB11FIP1, RAB3GAP2, RABL6, RACK1, RAD9A, RAP1A, RARS1, RASSF3, RBM15, RBMX, RC3H1, RDX, REV3L, RFWD3, RFX2, RHBDD2, RHEB, RHOBTB3, RHOC, RNASE1, RNASEK, RNF213,
RNF40, RNGTT, RPL15, RPL19, RPL29, RPL37A, RPL7L1, RPL9, RPLP2, RPS12, RPS14, RPS18, RPS19, RPS2, RPS21, RPS5, RPS6, RPSA, RRP36, RTN4, SAFB2, SAMSN1, SBNO1, SCAP, SCD,
SCFD2, SCG3, SCN9A, SESN2, SET, SF3B3, SFPQ, SFTPA2, SH2B3, SHPRH, SIPA1L1, SIRAL2, SKAP2, SLA2, SLC1A5, SLC2A3, SLC38A1, SLC39A11, SLC39A3, SLC43A3, SLC44A5, SLC5A3, SLC6A6, SLTM, SMARCA4,
SMARCC1, SMARCC2, SMC1A, SMIM44, SMPD4, SMYD3, SON, SORCS1, SOS1, SPAG9, SPG11, SPTBN1, SREBF2, SRRM2, SRSF11, SSBP2, SSR1, SSRP1, ST6GAL1, STIM1, STING1, STXBP1, STXBP5, SUMF2, SUPT3H,
SUSD1, TAGLN2, TANK, TAPBP, TASOR2, TBC1D22A, TBL1XR1, TET1, TEX15, TFCP2, TGOLN2, TIAM2, TIMP1, TLN1, TM9SF2, TMBIM6, TMCC1, TMEM209, TMEM59, TMEM63A, TMPO, TMSB10, TNFAIP8, TOP2B, TOPBP1,
TPI1, TPM3, TPR, TPST2, TPX2, TRIM28, TRPC4AP, TUBB, UBA52, UBA6, UBE2D2, UBE4B, UBN1, UBR4, UBXN7, UCHL5, UFD1, UNC13D, UQCRH, USP25, USP47, VARS1, VASP, VCL, VIM,
VMP1, VPS13B, VPS35, VPS72, WARS1, WASF2, WDR33, WDR43, XPO5, XPO7, XRCC5, YARS1, YES1, YIPF6, YWHAB, ZC3HC1, ZEB2, ZFAND3, ZNF121, ZNF146, ZNF148, ZNF644, ZNF804A, ZYG11A

Gene set: K562 ALISERTIB 1ΜM 24H
